Gene set: Pituitary neoplasias abnormalities studies genetic, PMC4721536 (Table1)
Species: Homo sapiens
Database: Enrichr library Table Mining of CRISPR Studies
Study: PMC4721536
Set type: hits from tables of published CRISPR screens

Genes (34):
AIP, CASP8, CCNA2, CCNB1, CCNB2, CCND1, CCNE1, CDH1, CDH13, CDKN1A, CDKN1B, CDKN2A, CDKN2B, CDKN2C, FGFR2, FGFR4, GADD45B, GADD45G, GNAS, LGALS3, MEG3, MEN1, MGMT, PLAGL1, PRKAR1A,
PTTG1, RASSF1, RASSF3, RB1, RHBDD3, SOCS1, SOX2, TP53, USP8
